Set: LJP005 SKBR3 24H-dovitinib-3.33
Species: Homo sapiens
Database: Enrichr library LINCS L1000 Chem Pert
Set type: genes differentially expressed after treatment with a drug or compound
Resource: https://clue.io/

Up-regulated or higher (62):
- ATP2B1 (ATPase plasma membrane Ca2+ transporting 1)
- PTGDS (prostaglandin D2 synthase)
- KRT23 (keratin 23)
- DDIT4 (DNA damage inducible transcript 4)
- KLF4 (KLF transcription factor 4)
- KLF5 (KLF transcription factor 5)
- MUC5B (mucin 5B, oligomeric mucus/gel-forming)
- LCN2 (lipocalin 2)
- SLC2A6 (solute carrier family 2 member 6)
- NR3C1 (nuclear receptor subfamily 3 group C member 1)
- PYGL (glycogen phosphorylase L)
- IGF2BP2 (insulin like growth factor 2 mRNA binding protein 2)
- KLK6 (kallikrein related peptidase 6)
- HPGD (15-hydroxyprostaglandin dehydrogenase)
- STC2 (stanniocalcin 2)
- TBC1D31 (TBC1 domain family member 31)
- CHST2 (carbohydrate sulfotransferase 2)
- GGH (gamma-glutamyl hydrolase)
- KLF6 (KLF transcription factor 6)
- TNFAIP2 (TNF alpha induced protein 2)
- SLC39A8 (solute carrier family 39 member 8)
- IER5 (immediate early response 5)
- PI3 (peptidase inhibitor 3)
- COTL1 (coactosin like F-actin binding protein 1)
- XIST (X inactive specific transcript)
- MGLL (monoglyceride lipase)
- NIBAN1 (niban apoptosis regulator 1)
- PCK2 (phosphoenolpyruvate carboxykinase 2, mitochondrial)
- SLC7A1 (solute carrier family 7 member 1)
- RELB (RELB proto-oncogene, NF-kB subunit)
- KCND3 (potassium voltage-gated channel subfamily D member 3)
- ITPRID2 (ITPR interacting domain containing 2)
- KRT6A (keratin 6A)
- ICAM1 (intercellular adhesion molecule 1)
- SERPINA5 (serpin family A member 5)
- CBR3 (carbonyl reductase 3)
- PPBP (pro-platelet basic protein)
- ASNS (asparagine synthetase (glutamine-hydrolyzing))
- TXN (thioredoxin)
- CHI3L1 (chitinase 3 like 1)
- SNAI2 (snail family transcriptional repressor 2)
- ATP1B1 (ATPase Na+/K+ transporting subunit beta 1)
- SGK1 (serum/glucocorticoid regulated kinase 1)
- KRT17 (keratin 17)
- TRIM29 (tripartite motif containing 29)
- TRIP6 (thyroid hormone receptor interactor 6)
- VCAM1 (vascular cell adhesion molecule 1)
- PHGDH (phosphoglycerate dehydrogenase)
- TNFRSF11B (TNF receptor superfamily member 11b)
- AMIGO2 (adhesion molecule with Ig like domain 2)
- CA2 (carbonic anhydrase 2)
- IL1RN (interleukin 1 receptor antagonist)
- KRT6B (keratin 6B)
- DCN (decorin)
- LMO4 (LIM domain only 4)
- FTH1 (ferritin heavy chain 1)
- SOD2 (superoxide dismutase 2)
- CXCL8 (C-X-C motif chemokine ligand 8)
- F3 (coagulation factor III, tissue factor)
- FCER1A (Fc epsilon receptor Ia)
- GBP1 (guanylate binding protein 1)
- CTSS (cathepsin S)

Down-regulated or lower (27):
- ACSL1 (acyl-CoA synthetase long chain family member 1)
- ADIRF (adipogenesis regulatory factor)
- AFF1 (ALF transcription elongation factor 1)
- ASPN (asporin)
- BCL2L1 (BCL2 like 1)
- CALR (calreticulin)
- CPD (carboxypeptidase D)
- DPT (dermatopontin)
- EIF1AY (eukaryotic translation initiation factor 1A Y-linked)
- FABP4 (fatty acid binding protein 4)
- FGG (fibrinogen gamma chain)
- GSN (gelsolin)
- H2BC12 (H2B clustered histone 12)
- HES1 (hes family bHLH transcription factor 1)
- HSPA1A (heat shock protein family A (Hsp70) member 1A)
- LGALS3BP (galectin 3 binding protein)
- MERTK (MER proto-oncogene, tyrosine kinase)
- MGP (matrix Gla protein)
- PLIN2 (perilipin 2)
- RPS4Y1 (ribosomal protein S4 Y-linked 1)
- SELENOP (selenoprotein P)
- SLC25A46 (solute carrier family 25 member 46)
- SPDEF (SAM pointed domain containing ETS transcription factor)
- STXBP2 (syntaxin binding protein 2)
- TFPI (tissue factor pathway inhibitor)
- TIMP3 (TIMP metallopeptidase inhibitor 3)
- TMT1A (thiol methyltransferase 1A)
